Organism: Mus musculus
Source: Enrichr library TF Perturbations Followed by Expression
Set type: genes differentially expressed after knockdown, knockout, mutation or overexpression of the named gene
Resource: http://www.ncbi.nlm.nih.gov/geo/

Up-regulated or higher (250):
Abca1, Acad8, Acbd5, Acsl1, Acsm3, Adgrl2, Aff1, Agpat3, Ang, Antxr2, Aph1b, Arap2, Arhgap25, Arhgef33, Arid5b, Arpc5l, Arrdc3, Arsb, Asph, Atp10a, Atp2c1, B3gnt4, Bach2, Bank1, Baz2b,
Bfsp2, Bhlhe41, Blk, Bmpr1a, Bmpr2, Bnip3, Btla, Camk1d, Card6, Casp1, Casp8, Cav2, Ccdc90b, Cd2ap, Cd53, Cd82, Cdon, Cisd1, Cobll1, Commd8, Coro7, Cpm, Crem, Crhbp, Crisp1,
Crisp3, Crlf3, Csf1, Scp2, Ctla4, Ctss, Cysltr1, Ddx19b, Dennd5b, Dock10, Dusp22, Dusp4, E2f5, Egr1, Eif4e3, Emp1, En2, Endou, Enpep, Erc1, Etv5, Evi2a, Evl, Fcrl1, Fetub,
Fgd6, Fggy, Fgl2, Rufy3, Galns, Gbp4, Gbp5, Gclc, Rgs16, Gimap4, Gimap7, Glcci1, Gnb4, Gng2, Gnptab, Gpam, Gpcpd1, Gpr174, Gramd2b, Gsap, GVINP1, Hamp, Hdac9, Herc3, Hipk2,
Ifi209, Ighg3, Ighm, Igkc, Il10rb, Il18rap, Il33, Il7r, Inpp5f, Ipmk, Irf4, Jchain, Jun, Kansl1l, Klf6, Klhdc1, Klhdc2, Kyat3, Kynu, Lamc1, Laptm5, Lmo4, Lpar6, Lpxn, Lrrc4c,
Ly9, Ly96, Macc1, Maoa, Map3k5, Mbtps2, Mcoln2, Mgat4a, Milr1, Mir221, Mpeg1, Mpnd, Mpzl2, Mrc1, Mtap, Mybl1, Nabp1, Nbeal1, Ndufs5, Nek6, Nfil3, Nfkbiz, Ngly1, Nqo2, P2rx3,
P2ry10, P2ry13, P4ha1, Parp1, Pdilt, Pecam1, Pgam1, Pgap2, Phlda1, Pigt, Pipox, Plau, Plch1, Plekhg3, Plod2, Plscr1, Plscr4, Plxna3, Pole2, Pou2f1, Ppm1k, Prkaa2, Prkd3, Prnp, Prpsap2,
Tep1, Ptger4, Pvr, Rab19, Rab43, Rag1, Rag2, Rala, Rassf3, Rbms1, Rcbtb1, Rcsd1, Rdh10, Rdh12, Rel, Rgs18, Rgs2, Rgs8, Rragd, Rufy1, Sap30, Cd36, Sccpdh, Scn8a, Sell,
Septin10, Sesn3, Setdb2, Sgk1, Slamf6, Slamf9, Slc2a3, Slc37a3, Slc39a6, Slc49a4, Slc9a7, Slf1, Smim14, Smpd2, Snx29, Ssh2, St8sia4, Stam, Stap1, Stat4, SULT1D1P, Taf4b, Tbk1, Tespa1, Tfrc,
Tgif1, Tigd2, Tmem106a, Tmem243, Tmem255a, Tmod3, Tnfaip1, Tnfrsf19, Tnks2, Tpm4, Trim32, Trpa1, Trpc4, Trps1, Ttc39b, Txndc16, Ube2j1, Ugdh, Ugt1a10, Umod, Usf1, Vamp4, Vim, Zfp106, Zscan21

Down-regulated or lower (262):
Ptpn22, Sema7a, Ssc5d, Hes1, Calhm2, Kdelr3, Zcwpw1, Armcx2, Dnajb4, Slc48a1, Sema6d, Myo7a, Lactb, Sh3bp1, Dclre1a, St14, Plpp5, Ube2l6, Hid1, Cxcr5, Mfsd12, Ly6d, Lax1, Slc14a1, Bhlha15,
Jund, Plxnd1, Il2ra, Noxred1, Gabarapl1, Tpcn1, Acss2, Kmo, Mindy1, Rab37, Dyrk4, Isg20, Cnr2, Ston1, Pdlim2, Trem1, Malat1, Rapgefl1, Inf2, Ptgir, Twf2, Abcb6, Ifih1, Tlcd1, Sfxn4,
Orai2, Ldlrap1, Acox3, Tmem63b, Golm1, Mc1r, Slpi, Adss1, Gpt2, Insig1, Slc44a4, Fbxl20, Pla2g2f, Ceacam1, Rilpl2, Lsp1, Ptgs1, Pip5k1c, Arhgef12, Aicda, Alg14, Treml2, Relt, Trib3, Rilpl1,
Fuca2, Cd79b, Vamp8, Nfkbie, Grk5, Vegfa, Suox, Slc33a1, Unc93b1, Rhbdf2, Hnf1b, Acot13, Sema4a, Ncf1, Lcp2, Sec24d, Rb1, Tac4, Themis2, Fdft1, Slc45a4, Fads2, Lgals3bp, Ikzf3, Arrdc2,
Selenom, Syndig1l, Xdh, Maged1, Litaf, Hepacam2, Inpp1, Dhx58, Lrrn3, Eng, Tlr9, Unc119, Slc29a3, Smpd1, Sema3g, Pitpnc1, Pip5k1b, Adcy7, Tmem63a, Prdm1, Jak2, Tcf7, Sla, Csrnp1, Tifab,
Pgf, Grb10, Pon3, Zranb3, Ech1, Pcyt1b, Slc66a1, Rab27a, Qsox1, Dok1, Scn2b, Camkk1, Tbx19, Lat2, Smim3, Tmem120b, Zcchc24, Ppp1r9b, Angptl4, Rassf2, P2rx1, Lmo2, Prxl2c, St7l, Gdpd1,
Slc44a1, Sp140, Slc25a20, Grn, Cdc25b, Fgd2, B3galt5, Gas2, Spn, Il1r2, Mfsd11, Slc15a3, Glmp, Bhlhe40, Cybb, Zap70, Limk1, Ralgps2, Cish, Ifi30, Tpd52, Cyth4, Ctsd, Mvd, Gna15,
Syt11, Pold4, Tmem86a, Prkcd, Zcchc18, Xbp1, Tnfaip3, Poglut2, Mmp13, Vcl, Hk1, Agpat2, Irf2bp2, Vat1l, Ell2, Rny1, Iqsec1, Grb7, Cd300lf, Atp6v0a1, Acox1, Ppp2r5b, Cnp, Atp2a3, Cfp,
Htra2, Gadd45b, Rgs14, Prkch, Rtl5, Lck, Slc6a9, Hmox1, Bcl11a, Pmvk, Alox5ap, Prrg4, Slc17a9, Serpinb9, Gpr137b, Il5ra, Padi2, Cst7, Tubb3, Ddit4, Ifitm3, Slco4a1, Pcyt1a, Ncf4, Cd55,
Tmem147, Id2, Nrarp, Ddc, Casp6, Snap29, Glipr2, Dtx2, Tgm1, Atg9a, Stx2, Plxna1, Nfat5, Tnfrsf13c, Spib, Lss, Fhl3, Rassf4, Elovl7, Hip1r, Slc52a3, Arfgap3, Syne3, Nt5dc2, Gmppb,
Ttll1, Adap1, Irf8, Nipal3, Cmc2, Ptpn6, Fads1, Nlrp10, Nmrk1, Ppp1r16b, Soat1, Tph1

Gene set: GFI1B OE MOUSE GSE33709 CREEDSID GENE 772
Study: GSE33709
